Organism: Homo sapiens
Source: Harmonizome dataset GEO Signatures of Differentially Expressed Genes for Viral Infections
Set type: virus perturbation
Association: gene-virus associations by differential expression of gene following viral infection
Measurement: gene expression by microarray

Increased expression (300):
NUDT3, ISG20, N4BP1, PPFIA3, NADK, CNPPD1, OAS1, OASL, NUPR1, RBCK1, TRAFD1, MT1B, RERE, CKAP4, GBP1, IFI44, MX1, MX2, MTMR1, LMO2, PTPA, NECTIN2, TRIM14, TUBB4B, CTSS,
RUBCN, PML, IFITM3, RSAD2, CCL8, PDAP1, PSMB9, ATP6V1E1, ENDOD1, UBE2L6, LILRB3, IRF7, ABTB2, ARHGAP25, SDC3, KEAP1, IFI30, ZBED1, TRIM26, ADA, MICB, ST3GAL5, LY6E, ITGA4, ZC3HAV1,
IDO1, MCL1, MYL12A, ARAP2, IL15RA, N4BP2L1, PPP2R2A, DNPEP, TDRD7, TLR2, CSK, PMF1, TNFAIP2, SP100, IRF5, TENT4A, AKR1A1, MSN, CCT7, LGALS3BP, TPD52L2, CCL7, TRIM21, LMF2, MT1F,
COMMD4, CHRNA1, TAP1, HSPA8, MYCBP2, BIRC3, IRF9, PSMB3, PRDX1, OLIG2, IFIT3, HEG1, MNDA, FBXO7, GBP2, BAZ1A, CES1, PLSCR1, BAG5, TYROBP, MARCKS, CAP1, HSP90AA1, TICAM1, LRP10,
FSCN1, ISG15, DNAJA1, IGFBP4, PSME2, MAGED2, ENTPD6, NMI, LYPLA2, SERPING1, CD63, SRGAP2, GLUL, MT1H, C2, CKB, SP110, PSMA4, SZRD1, PPP6R1, JAG1, CRYBG1, TIA1, ARF3, CCND3,
DGCR6L, HLA-F, CD38, PCK2, SF3B4, MR1, EDEM1, TUBB3, LTBR, PSMA5, PLAAT3, CD3D, EFR3A, PSAP, GNB1, MT1A, PTP4A3, ABCB8, SASH3, GNAI3, CNR1, ARHGAP1, THOP1, BLVRA, DCT,
UBA7, ADRM1, EZR, MYO1E, TMEM123, TAF1B, ITIH4, CUL1, ADGRE5, MAP4, TRIM22, TRANK1, PAX8, TMSB10, EIF2AK2, TUBA3D, MYOF, LAMP2, ACY1, AMHR2, SLC31A1, LOC643634, ZFP36, MMP25, TUBB2A,
CFL1, SP140, MARF1, IER2, NFKBIE, CASP4, PSME1, BAG1, MT2A, VAMP8, TNFSF10, NT5C2, JAK2, XPO6, IQGAP2, ATP6V1B2, DOT1L, HLA-DPA1, DDB2, PTPRN2, HESX1, ICAM2, RNF19B, PYGO1, MYD88,
CD40, GPR161, UPK2, SMAD3, SH2B3, BTN3A1, SLC7A7, C2CD2L, CHMP1A, TUBA1B, SNRK, RBMS1, SNRPB, IFIT1, UVRAG, TMEM131, IFI27, FUT4, RGS3, TRPM1, SLC31A2, CCR7, PSMA2, EXT2, NFKB1,
PRMT2IP, WNT2B, NFKBIA, KCNMA1, YIPF1, B4GALT3, CSNK1A1, APOB, GPD2, IFI16, IFITM1, IL15, KARS1, CDH16, STOM, ANXA2P1, IL10RA, TAGLN, TRAPPC3, EIF6, MCM2, SH3BP1, HSD17B3, WARS1, ADGRG6,
INHBB, SSB, AGAP1, KCNB1, POLR2A, CLIC1, LCP2, TSC22D1, EIF2S1, FASLG, DOK1, CLCN3, SLC30A1, CD2AP, HNRNPH2, STAT5A, TIPARP, SMCHD1, TOR1B, PLAAT4, CTPS1, LMNA, CAMKK2, FAM32A, GMDS,
DYNLT1, GCNT1, SLC4A2, VAMP5, SUN2, WAS, RAPSN, PIM2, CDC42EP2, RRN3, SAT1, RHOBTB1, NBN, DYNC1H1, ZNF280A, CPVL, ITSN1, RPS6KA5, ZFYVE26, PDE4B, TP53TG1, HLA-E, NUP205, TAP2, ACTR3

Decreased expression (300):
CHMP2A, TOPORS, XBP1, POLR2I, SLC6A7, OAT, CPNE3, SRSF9, PTP4A2, USP9X, PYGL, CLK1, POLR2H, SNRPD2, ZNHIT3, TSPYL4, CXCL2, RNMT, SF3A1, CXCR4, NUMB, CDK19, MYBPC1, RPS8, CSTA,
TOGARAM1, MED13L, CTCF, FDPS, UBXN1, MEA1, UBE2D3, MRC1, CHD4, FTSJ1, BCAS2, PLCG2, HMGN1, DUSP10, RGS14, PHLPP2, EP400, RPS17, NPM1, EIF3E, TRIM23, RPS4X, PYROXD1, KLHL21, ITGAV,
KDM3A, NFIL3, SP3, ZNF638, NR4A2, MLX, RSBN1, SEC63, RPL31, TIAL1, NPEPPS, ATP13A3, PTPN22, NDUFA5, KDM5B, RPL14, TBC1D8, RPL17, MAPK7, UBXN2B, EZH1, SLC35A3, DAD1, SLC33A1, DGKD,
TM9SF4, SNPH, UQCRC1, PRRC2B, POFUT2, SF3A3, RPS12, ARFIP2, RRAGD, ALDH3A2, FYN, SND1, ZNF263, IGLV3-25, ABCC3, CAPZB, MAEA, DENND4A, GLA, PHLPP1, AKR7A2, COQ9, SAR1A, SRPK1, HNRNPA1,
SF3B2, RAP1A, GPNMB, MEF2D, RPS25, UBA2, RCOR1, HIPK1, CPSF4, SRRM1, AKAP17A, TSC2, MLXIP, ABCB7, EIF3F, MTMR3, PTTG1IP, BTG1, HNRNPC, HMGB2, ZNF205, CYTIP, ETS2, IL11, JOSD1,
CHD9, RPS13, INPP1, RPS23, HNMT, CRY1, HMGXB4, S100A10, RPS6, MICAL2, ZNF451, MED22, INSIG2, RYBP, UBE4B, USP12, RPL32, FOXJ3, ESPL1, ULK1, ARID3A, RPS15, XPO7, EIF4B, COX4I1,
EVI2B, PIBF1, RNASE4, POM121, MAN2A2, P4HA2, MAPRE3, GDI2, MDFIC, CAT, MAP2K1, LAMA4, ATXN1, RPS24, ID3, CFL2, VAPA, ARHGAP19, SMURF2, SMAD2, PEX14, BCL2L2, CANX, ELOB, HTT,
TPT1, MARK3, PGM1, APBB3, CREB3L2, CLSTN1, ZMYM2, GSDME, BCAT1, ATG14, CEBPB, RNF2, SRSF4, MAP3K4, SNRPB2, SEC14L1, HCFC1, RPL7, HSD17B4, CRACDL, GOLGA1, TXNL1, CCDC93, TBC1D9B, RPL41,
NISCH, MACROH2A1, HSP90B1, ACTR2, RBBP8, RNF113A, U2AF1, SSRP1, NACA, SH3BP5, UBR5, PFDN4, GLOD4, RPL36AL, PTEN, BNIP3L, EEF1A1, VDAC3, GMFG, DDHD2, KAT8, RDH5, IARS1, ARCN1, RNF44,
H2AZ1, POLR2J, CTDSP2, PITRM1, DENND5A, BUD31, LIMS1, IRAK1, MPHOSPH6, ANG, RMND5A, IRAG2, RBM5, UBE2I, PDE8A, CCNG2, APOC1, RPL24, GIT2, DNAJB9, CD302, TXNIP, FAM168B, LDHA, DNAJC9,
DDIT3, LTA4H, SCGB1A1, GGA3, RPS6KA1, TGIF1, SET, OGT, TRIM13, TUT4, CEP135, DHX30, IER3, DPM1, JTB, ZNF821, MSH4, RABGGTB, STAM, NEK7, EIF3H, GNRH1, OXA1L, USP10, PRKAR1A,
MCM7, ENOSF1, REV3L, BICD2, SPAG7, PRPSAP2, VAMP4, FOXN3, PABPC4, CAV1, ANP32B, NDUFB8, SEC61G, RETREG3, VPS39, KBTBD11, CCT8, PECAM1, CEP170, ADD3, AVL9, WIPI1, CLDND1, DVL3, DARS1

Gene set: HCMV_24Hour-Infection_only_21084488_GSE24238
Study: GSE24238
Link: http://www.ncbi.nlm.nih.gov/geo/query/acc.cgi?acc=GSE24238
